# Genes Down-Regulated In Expression In Striatum From 6 Wk R6/2 HD Mice GSE1980

Organism: Mus musculus
Source: Enrichr library HDSigDB Mouse 2021
Set type: gene signatures collected for Huntington's disease research
Resource: https://www.hdinhd.org/

Genes (108):
- Abca3 (ATP-binding cassette, sub-family A member 3)
- Acly (ATP citrate lyase)
- Adora1 (adenosine A1 receptor)
- Ahcyl1 (S-adenosylhomocysteine hydrolase-like 1)
- Apc (APC, WNT signaling pathway regulator)
- Arc (activity regulated cytoskeletal-associated protein)
- Arpp19 (cAMP-regulated phosphoprotein 19)
- Arpp21 (cyclic AMP-regulated phosphoprotein, 21)
- Atl2 (atlastin GTPase 2)
- Atp1a2 (ATPase, Na+/K+ transporting, alpha 2 polypeptide)
- Atp2a2 (ATPase, Ca++ transporting, cardiac muscle, slow twitch 2)
- Atp2b2 (ATPase, Ca++ transporting, plasma membrane 2)
- B3gnt2 (UDP-GlcNAc:betaGal beta-1,3-N-acetylglucosaminyltransferase 2)
- Bzw1 (basic leucine zipper and W2 domains 1)
- Cacna2d3 (calcium channel, voltage-dependent, alpha2/delta subunit 3)
- Cacng4 (calcium channel, voltage-dependent, gamma subunit 4)
- Camk4 (calcium/calmodulin-dependent protein kinase IV)
- Ccm2 (cerebral cavernous malformation 2)
- Cds2 (CDP-diacylglycerol synthase 2)
- Chn1 (chimerin 1)
- Chst1 (carbohydrate sulfotransferase 1)
- Clic4 (chloride intracellular channel 4)
- Cnp (2',3'-cyclic nucleotide 3' phosphodiesterase)
- Cnr1 (cannabinoid receptor 1)
- Coch (cochlin)
- Copg1 (coatomer protein complex, subunit gamma 1)
- Coro2b (coronin, actin binding protein, 2B)
- Cplx1 (complexin 1)
- Cryab (crystallin, alpha B)
- Csrp1 (cysteine and glycine-rich protein 1)
- Cx3cl1 (C-X3-C motif chemokine ligand 1)
- Ddit4l (DNA-damage-inducible transcript 4-like)
- Dmkn (dermokine)
- Dusp14 (dual specificity phosphatase 14)
- Egr1 (early growth response 1)
- Egr2 (early growth response 2)
- Epb41l3 (erythrocyte membrane protein band 4.1 like 3)
- Fbxw11 (F-box and WD-40 domain protein 11)
- Foxo1 (forkhead box O1)
- Foxp1 (forkhead box P1)
- Gab1 (growth factor receptor bound protein 2-associated protein 1)
- Gabrd (gamma-aminobutyric acid (GABA) A receptor, subunit delta)
- Gad1 (glutamate decarboxylase 1)
- Gamt (guanidinoacetate methyltransferase)
- Gja1 (gap junction protein, alpha 1)
- Gna12 (guanine nucleotide binding protein, alpha 12)
- Gpd1 (glycerol-3-phosphate dehydrogenase 1 (soluble))
- Gpm6b (glycoprotein m6b)
- Gpr83 (G protein-coupled receptor 83)
- Gprc5b (G protein-coupled receptor, family C, group 5, member B)
- Hlf (HLF transcription factor, PAR bZIP family)
- Homer1 (homer scaffolding protein 1)
- Hrh3 (histamine receptor H3)
- Hsp90b1 (heat shock protein 90, beta (Grp94), member 1)
- Hsph1 (heat shock 105kDa/110kDa protein 1)
- Htra1 (HtrA serine peptidase 1)
- Id4 (inhibitor of DNA binding 4)
- Ier5 (immediate early response 5)
- Igfbp4 (insulin-like growth factor binding protein 4)
- Itpka (inositol 1,4,5-trisphosphate 3-kinase A)
- Itpr1 (inositol 1,4,5-trisphosphate receptor 1)
- Jun (Jun proto-oncogene, AP-1 transcription factor subunit)
- Kcnab1 (potassium voltage-gated channel, shaker-related subfamily, beta member 1)
- Kcnip2 (Kv channel-interacting protein 2)
- Klc1 (kinesin light chain 1)
- Lynx1 (Ly6/neurotoxin 1)
- Mal (myelin and lymphocyte protein, T cell differentiation protein)
- Mbp (myelin basic protein)
- Myo18a (myosin XVIIIA)
- Myt1l (myelin transcription factor 1-like)
- Ndrg1 (N-myc downstream regulated gene 1)
- Nnat (neuronatin)
- Npas2 (neuronal PAS domain protein 2)
- Ntm (neurotrimin)
- Pde10a (phosphodiesterase 10A)
- Pde1b (phosphodiesterase 1B, Ca2+-calmodulin dependent)
- Penk (preproenkephalin)
- Pfkp (phosphofructokinase, platelet)
- Plxdc1 (plexin domain containing 1)
- Pmepa1 (prostate transmembrane protein, androgen induced 1)
- Ppp1r1a (protein phosphatase 1, regulatory inhibitor subunit 1A)
- Ppp1r1b (protein phosphatase 1, regulatory inhibitor subunit 1B)
- Ppp1r3c (protein phosphatase 1, regulatory subunit 3C)
- Pradc1 (protease-associated domain containing 1)
- Prkcb (protein kinase C, beta)
- Ptpn5 (protein tyrosine phosphatase, non-receptor type 5)
- Rarb (retinoic acid receptor, beta)
- Rasd2 (RASD family, member 2)
- Rasgrp1 (RAS guanyl releasing protein 1)
- Rasgrp2 (RAS, guanyl releasing protein 2)
- Rgs4 (regulator of G-protein signaling 4)
- Rgs9 (regulator of G-protein signaling 9)
- Rnf112 (ring finger protein 112)
- Ryr1 (ryanodine receptor 1, skeletal muscle)
- Sec14l1 (SEC14-like lipid binding 1)
- Sema7a (sema domain, immunoglobulin domain (Ig), and GPI membrane anchor, (semaphorin) 7A)
- Sez6l2 (seizure related 6 homolog like 2)
- Shank3 (SH3 and multiple ankyrin repeat domains 3)
- Slc4a4 (solute carrier family 4 (anion exchanger), member 4)
- Slmap (sarcolemma associated protein)
- Smad7 (SMAD family member 7)
- St8sia3 (ST8 alpha-N-acetyl-neuraminide alpha-2,8-sialyltransferase 3)
- Strn (striatin, calmodulin binding protein)
- Tbc1d8 (TBC1 domain family, member 8)
- Tesc (tescalcin)
- Tgfa (transforming growth factor alpha)
- Tmem158 (transmembrane protein 158)
- Trim2 (tripartite motif-containing 2)

Study: GSE1980
